Set: Aspirin-35 mg/kg in Corn Oil-Rat-Liver-3d
Species: Rattus norvegicus
Database: Enrichr library DrugMatrix
Set type: genes differentially expressed in rat or human cells and tissues after a compound
Resource: https://ntp.niehs.nih.gov/drugmatrix/

Up-regulated or higher (312):
Itih4, Txnip, Acox2, Tsku, Rnf8, Ankrd13c, Mtx2, Chchd3, Kansl1l, Mfsd2a, Tent2, Hibadh, Coq3, Tusc3, Retreg1, C1qbp, Secisbp2l, Gc, Tubb4b, Selenop, Ppp1r1a, Gstm1, Gsta3, Akr7a3, Slc38a3, Uqcrb,
Ctsh, Slc3a2, Cd302, Itpa, Cyp7a1, Fbxw5, Ubl3, Pacc1, Uqcrh, Atp5mf, Ndufv2, Adh1c, Lmbrd1, Churc1, Fam98a, Prodh2, Bkgd, Psma1, Xirp1, Ccl6, Cyp1a2, Apoe, Pah, Hadh, Rnase4,
Pon2, Bckdhb, Cycs, Srek1ip1, Ly6h, Atp5pb, Zfp354a, Stard10, Rsrc1, Rab38, Aadac, Chst2, Ndufb5, Nsmce1, Gsta2, Ces1c, Rida, Cxcl9, Enc1, Mdh2, Pgrmc1, Hnrnpk, Otc, Ca3, Stradb,
Zfp189, Sod1, Emc2, St3gal6, Pex13, Pitrm1, Atp6ap2, Pgm2l1, Ugp2, Fads1, Sult1b1, Mrfap1, Anapc5, Nnt, Urod, Thada, Fetub, Pmpca, Ivns1abp, Rps3a, Ndufb7, RGD1565157, Emc10, Sparc, Hnrnpm,
C9, Park7, Clpx, Spcs3, Ppp2r1b, Os9, Cr1l, Gnpnat1, Rpl18, Hmgn1, Lypla2, Mtarc2, Itgb7, Lman2l, Tcp1, Tmed7, Ilk, Cdc42, Tob2, Cyp51, Acsl4, Immt, Pkdcc, Nqo1, Leng9,
Uqcrc2, Crot, Pemt, Serpina3c, Atp5po, Psmd6, Gbe1, Aifm1, Tmed2, Txn1, Otud3, Ran, Vmp1, Lgals8, Rps19, Fmo3, Alb, Enpep, Sult1a1, Rbbp7, Mbl1, Cdv3l1, Slc40a1, RGD1564906, Vdac3,
A2m, Depp1, Abhd8, Fth1, Anp32a, Havcr1, Ltap1, Eif3h, Serp1, Rps8, Dpys, Ddc, Sub1, Spp2, Pnp, Rab6a, Aasdhppt, Rpl23, As3mt, Hp, RGD1561181, Nedd8, G3bp2, Cltc, Esd,
Adprs, Gk, Osbpl9, Aldh6a1, Glyatl2, C1h11orf58, Rps17, Cisd1, Cp, Nupr1, Rpsa, Cyp2c22, Rpl32, Tram1, Npm1, Lamp1, Rnf103, Iars1, Snrnp25, Hsbp1, Akr1d1, Mgmt, Pfdn2, Lnx1, Apoa5,
Cdc50a, Plau, Itih3, Pon1, Insig2, Canx, Myd88, Cand1, Slc10a1, Rhoa, Rnf139, Sult1e1, Btaf1, Ndufb11, Adtrp, Selenow, Btf3, Prpf39, Acaa2, Idnk, Mtss1, Hsd17b6, Reep6, Pdia3, Glod4,
Cdo1, Hspe1, Avpr1a, Nudt4, Timm8a1, Optn, Wdr13, Nfib, Snrpel1, Tmem97, Pgcka1, Acad8, Wbp1l, Msl2, Tprg1l, C2, Atp5f1a, Cope, Tmed10, Bri3, Afg3l2, Smim14, Nradd, Rad23b, Fech,
Rps6, Pgam1, Nr1h4, Sephs2, Kdelr2, C4bpb, Fcgrt, Erlin1, Gpn2, Ndufa5, Rps5, Dhtkd1, Tmem183a, Lyve1, Golga7, HSD3B, P4hb, LOC685548, Tmed9, Ccdc80, Uso1, Eef1g, Bud31, Acly, Nme2,
C17h6orf62-ps1, Nin, Tm9sf2, SULT1C1, Tgoln2, Ypel4, Zfand6, Cept1, Ugdh, Icam1, Ergic1, Timm23, LOC680687, Rbm25l1, Egfr, Emc3, Nme1, C8b, Rps20, Pitpnb, Psmc1, Ndfip1, Echdc2, C1qc, Qprt,
Rbis, Erlec1, Sar1b, Atp5mc3, Serpina10, Ppa1, Nsdhl, Zc3h10, Dstn, Oxr1, Macroh2a1

Down-regulated or lower (288):
Adi1 Masp2 Hand1 Kcna2 Lrp1 Aox1 Psmd13 Khk Clu Rpl6 Mvk Hspa8 Rraga Vrk3 Atp5f1c Sars1 Rab29 Dmgdh Ddx6 Amacr Prkd3 Apoa1 Agt Pecr Upb1
Chst10 Ctdsp1 Cyp3a18 Helz2 Rarres2 Ehhadh Bsg Abtb2 Tor1a Psmc4 Ttn Napa Hspa5 Kmt2b Selenbp1 Hacl1 Grhpr Cd63 Cox5a Polr2i Abhd14b Mif Hhex Tln2 Furin
Eci3 Serpini2 UGT1A6 Id2 Serf2 Trappc1 Acaa1b Oaf Fos Abi1 Msrb1 Diaph1 Eif2s1 G0s2 Nit1 Apoc1 Mrps23 Serpind1 Cdh17 Ak3 Cxxc5 Map2k5 Nrep Fbl Trim28
Tmem205 Slc22a7 Ldhal1 Apcs Tmem126a Inhbe Slc25a10 Asgr2 Vps51 Phpt1 Copb2 Rpl10 Snw1 Rnf19a Adora3 Shmt2 Taldo1 Htra1 Cstb Rps15 Foxa2 Manf Nptxr Slc27a2 Hmga2
Slc66a2 Tm4sf4 Trir Zfp36l1 Pmvk Slc25a30 Cyp4f6 Tmem223 Nfe2l2 Nr1h3 Ndufs7 Hadhb Pklr Pgap6 Tat Tmem14c Anpep C4bpa Atp5mc2 Abcc6 Mrps5 Ang Rexo2 Slc22a1 Cxcl12
Pts C5l1 Mgat1 Rab11a Lman1 Sult2a1 Slc19a2 Comt Cebpa Dusp2 Sdhb Mst1 Adipor2 Mrps35 Mgat3 Cd14 Pgk1 Hprt1 Ssna1 Wbp2 Gstt3 Pabir1 Enpp1 Atp5f1d Psmd4
Rpl12 Mag Nlgn2 Serpina3n Cyb5a Tst Dnajc3 Acsl1 Mpc1 Gdi2 Hsd17b2 Dcxr Alad Hcfc1r1 Mgst1 Stac3 Sigmar1 Hal Marchf6 Ppp1r3c Stmp1 Serpina3m Ncln Id3 Banf1
Cd74 Dohh Eif5 Papss2 Dnase1l3 Ier2 LOC100125365 Agpat2 Gadd45a LOC120101643 Rpl39 Psmb7 Mcee Proc Glod5 Gda Baat Plbd2 Rps11 Ebpl Tmem176a Ibsp Azgp1 Osgin1 Perp
Cpq Fads2 Atp5mc1 Sert1 Abcb6 Gjb1 Pdia5 Cpn1 Tmem53 Iah1 Vkorc1 Dhrs1 C18h18orf32 Capn15 Ghdc Lage3 Fam120a Plg Serping1 Hoga1 Csrp1 Fzd5 Pmm2 Ttc1 Fahd2a
Nit2 Tars1 Isca2 Cyp2c11 Phlda3 Smad5 Rbp1 Vegfa Hrg Fgb Lamp2 Ltbp4 Cbs Mrps16 Psmb4 Ldha Grpel1 Katnbl1 Puf60 Ndufb8 Prdx1 Pigr Tagln2 Tmem256 Btg2
Hao2 Fabp1 Tsc22d1 Haao Gcgr Abcb11 Pxmp2 Gamt Srd5a1 Ahcy Acta2 Fasn Slc22a18 Clta Popdc2 Acadvl Rrp7a Gnmt Vdac2 Mrpl15 Aldh3a2 Plpp3 Med1 Cyp3a23-3a1 Cox7b
Msmo1 Ninj1 Hectd1 Psmc2 Oxa1l Ephx1 Asic3 Atf3 Slco2b1 Fbp1 Psph Akr1a1 Abcc2
